# Perturb_10412_KD_MAP3K7/CHD1_SRP310151

Organism: Homo sapiens
Source: Harmonizome dataset PerturbAtlas Signatures of Differentially Expressed Genes for Gene Perturbations
Set type: gene perturbation
Association: gene-gene perturbation associations by differential expression of gene A following perturbation of gene B
Measurement: gene expression by RNA-seq

KD perturbation targeting MAP3K7/CHD1 in LAPC4 cell line (Study accession: SRP310151) (PerturbAtlas)

Increased expression (100):
MAP3K7, SCNN1B, TTC9, DPYSL2, DSC2, TRPV6, IGSF3, TMEM38B, HLA-C, TMEM98, CA8, TMSB15A, ELOVL6, RMI2, LBR, ASS1, SCD5, SLC18B1, KCNG1, TUBA1B, PTK7, VCX3B, MYBL2, MAD2L1, GNAO1,
CHD1, CENPM, SUSD4, BIRC5, E2F2, HUNK, FOXQ1, RAB34, CHST1, SLC39A11, ATP6AP2, PADI2, HOPX, PLPP4, WSB2, PDLIM3, PHGDH, CD164, BCL11B, PDXP, PLPPR1, PFKP, ATL2, SMC1A, HMGB2,
GALNT16, AURKB, RPS6KA2, CDCA5, RRM2, ZBTB18, PXDN, FGFR3, CORO2A, PRKCH, TMEM170B, EFR3B, FZD3, KHDRBS3, FGD5, RASSF5, ACOT7, IQGAP3, PCNA, SLCO5A1, ASCL2, ELF4, CDC45, KIAA0040, HMGB1,
CKS1B, B3GAT1, REEP3, SKA1, ASF1B, CKS2, PLP2, STAP2, PIMREG, HIPK3, MT2A, SMYD2, WDR62, EZH2, KIF22, FANCG, MCM3, LMNB1, KIFAP3, ATAD5, SLC22A15, TENM3, NUAK1, KIFC1, ETS1

Decreased expression (100):
- CDH11 (cadherin 11)
- ATP2A3 (ATPase sarcoplasmic/endoplasmic reticulum Ca2+ transporting 3)
- PTPRT (protein tyrosine phosphatase receptor type T)
- SDC2 (syndecan 2)
- COL12A1 (collagen type XII alpha 1 chain)
- BGN (biglycan)
- PGC (progastricsin)
- PPP1R1B (protein phosphatase 1 regulatory inhibitor subunit 1B)
- IFI44L (interferon induced protein 44 like)
- ADAMTS1 (ADAM metallopeptidase with thrombospondin type 1 motif 1)
- CLDN1 (claudin 1)
- KRT15 (keratin 15)
- TGFB2 (transforming growth factor beta 2)
- ROBO2 (roundabout guidance receptor 2)
- STAC2 (SH3 and cysteine rich domain 2)
- NEURL1 (neuralized E3 ubiquitin protein ligase 1)
- BRINP1 (BMP/retinoic acid inducible neural specific 1)
- VSTM2A (V-set and transmembrane domain containing 2A)
- CLEC7A (C-type lectin domain containing 7A)
- LRP2 (LDL receptor related protein 2)
- GABRB2 (gamma-aminobutyric acid type A receptor subunit beta2)
- CA1 (carbonic anhydrase 1)
- THBS1 (thrombospondin 1)
- UNC5B (unc-5 netrin receptor B)
- PRSS23 (serine protease 23)
- SH3PXD2A (SH3 and PX domains 2A)
- CDK6 (cyclin dependent kinase 6)
- ADRA2A (adrenoceptor alpha 2A)
- KRT6A (keratin 6A)
- STEAP4 (STEAP4 metalloreductase)
- CLU (clusterin)
- PTPRU (protein tyrosine phosphatase receptor type U)
- NLGN1 (neuroligin 1)
- GRIA2 (glutamate ionotropic receptor AMPA type subunit 2)
- KRT16 (keratin 16)
- LMCD1 (LIM and cysteine rich domains 1)
- FSTL5 (follistatin like 5)
- LBH (LBH regulator of Wnt signaling pathway)
- ELL2 (elongation factor for RNA polymerase II 2)
- SLC43A1 (solute carrier family 43 member 1)
- KRT14 (keratin 14)
- BTG1 (BTG anti-proliferation factor 1)
- SOCS2 (suppressor of cytokine signaling 2)
- NAV2 (neuron navigator 2)
- FKBP10 (FKBP prolyl isomerase 10)
- ROBO1 (roundabout guidance receptor 1)
- PCDH9 (protocadherin 9)
- CBLN2 (cerebellin 2 precursor)
- ITM2C (integral membrane protein 2C)
- CCDC141 (coiled-coil domain containing 141)
- SEL1L3 (SEL1L family member 3)
- CNTN1 (contactin 1)
- FREM3 (FRAS1 related extracellular matrix 3)
- ADAM23 (ADAM metallopeptidase domain 23)
- RAP1GAP (RAP1 GTPase activating protein)
- RALYL (RALY RNA binding protein like)
- TIMP3 (TIMP metallopeptidase inhibitor 3)
- TSPAN1 (tetraspanin 1)
- RHOBTB1 (Rho related BTB domain containing 1)
- PCDH7 (protocadherin 7)
- TGFBR2 (transforming growth factor beta receptor 2)
- STEAP3 (STEAP3 metalloreductase)
- GABRA2 (gamma-aminobutyric acid type A receptor subunit alpha2)
- GULP1 (GULP PTB domain containing engulfment adaptor 1)
- CCN3 (cellular communication network factor 3)
- SYT11 (synaptotagmin 11)
- CPAMD8 (C3 and PZP like alpha-2-macroglobulin domain containing 8)
- SLC40A1 (solute carrier family 40 member 1)
- ITGA2 (integrin subunit alpha 2)
- ALCAM (activated leukocyte cell adhesion molecule)
- NFIB (nuclear factor I B)
- ETNK2 (ethanolamine kinase 2)
- PDZRN3 (PDZ domain containing ring finger 3)
- KRT80 (keratin 80)
- ZPLD1 (zona pellucida like domain containing 1)
- EPDR1 (ependymin related 1)
- SCGN (secretagogin, EF-hand calcium binding protein)
- GHR (growth hormone receptor)
- CNTN5 (contactin 5)
- CSGALNACT1 (chondroitin sulfate N-acetylgalactosaminyltransferase 1)
- IFI44 (interferon induced protein 44)
- RND3 (Rho family GTPase 3)
- CYP4F8 (cytochrome P450 family 4 subfamily F member 8)
- CYP4F3 (cytochrome P450 family 4 subfamily F member 3)
- PPL (periplakin)
- ENPP3 (ectonucleotide pyrophosphatase/phosphodiesterase 3)
- ITPR1 (inositol 1,4,5-trisphosphate receptor type 1)
- BIN1 (bridging integrator 1)
- SLC7A2 (solute carrier family 7 member 2)
- FOSL2 (FOS like 2, AP-1 transcription factor subunit)
- NETO1 (neuropilin and tolloid like 1)
- SERPINI1 (serpin family I member 1)
- TLL2 (tolloid like 2)
- EFEMP1 (EGF-like fibulin extracellular matrix protein 1)
- TRIP6 (thyroid hormone receptor interactor 6)
- SCNN1A (sodium channel epithelial 1 subunit alpha)
- S1PR3 (sphingosine-1-phosphate receptor 3)
- MACC1 (MET transcriptional regulator MACC1)
- SATB1 (SATB homeobox 1)
- KRT5 (keratin 5)
